Set: CRCGN009_HEPG2_24H:A07
Species: Homo sapiens
Database: Harmonizome dataset Carcinogenome Chemical Perturbation Carcinogenicity Signatures
Description: propyl gallate 39.8 um perturbation at 24 h in HEPG2 (Carcinogenome)
Set type: small molecule perturbation
Association: gene-small molecule perturbation associations by differential expression of gene following small molecule perturbation
Measurement: gene expression by L1000 assay

Increased expression (70):
- P4HTM (prolyl 4-hydroxylase, transmembrane)
- TXNRD1 (thioredoxin reductase 1)
- INPP4B (inositol polyphosphate-4-phosphatase type II B)
- ABCB6 (ATP binding cassette subfamily B member 6 (LAN blood group))
- LCN2 (lipocalin 2)
- ABHD4 (abhydrolase domain containing 4, N-acyl phospholipase B)
- ABCC5 (ATP binding cassette subfamily C member 5)
- UGDH (UDP-glucose 6-dehydrogenase)
- RRS1 (regulator of ribosome synthesis 1)
- PEX11A (peroxisomal biogenesis factor 11 alpha)
- LPAR2 (lysophosphatidic acid receptor 2)
- GPER1 (G protein-coupled estrogen receptor 1)
- KEAP1 (kelch like ECH associated protein 1)
- ALDOC (aldolase, fructose-bisphosphate C)
- RPS6KA1 (ribosomal protein S6 kinase A1)
- CHN1 (chimerin 1)
- DCUN1D4 (defective in cullin neddylation 1 domain containing 4)
- CDC45 (cell division cycle 45)
- SQSTM1 (sequestosome 1)
- ZFP36 (ZFP36 zinc finger CCCH-type)
- E2F2 (E2F transcription factor 2)
- P4HA2 (prolyl 4-hydroxylase subunit alpha 2)
- CNPY3 (canopy FGF signaling regulator 3)
- NOSIP (nitric oxide synthase interacting protein)
- NANOS3 (nanos C2HC-type zinc finger 3)
- ADRB2 (adrenoceptor beta 2)
- DUSP4 (dual specificity phosphatase 4)
- TRIM13 (tripartite motif containing 13)
- DDIT4 (DNA damage inducible transcript 4)
- HERC6 (HECT and RLD domain containing E3 ubiquitin protein ligase family member 6)
- EPHB2 (EPH receptor B2)
- MTHFD2 (methylenetetrahydrofolate dehydrogenase (NADP+ dependent) 2, methenyltetrahydrofolate cyclohydrolase)
- CCP110 (centriolar coiled-coil protein 110)
- FOXO4 (forkhead box O4)
- BACE2 (beta-secretase 2)
- EVL (Enah/Vasp-like)
- HMOX1 (heme oxygenase 1)
- ETS1 (ETS proto-oncogene 1, transcription factor)
- CAPN1 (calpain 1)
- BNIP3 (BCL2 interacting protein 3)
- NUCB2 (nucleobindin 2)
- EPN2 (epsin 2)
- SKIC2 (SKI2 subunit of superkiller complex)
- MAMLD1 (mastermind like domain containing 1)
- BMP4 (bone morphogenetic protein 4)
- MCM3 (minichromosome maintenance complex component 3)
- HLA-DRA (major histocompatibility complex, class II, DR alpha)
- ST3GAL5 (ST3 beta-galactoside alpha-2,3-sialyltransferase 5)
- CCNF (cyclin F)
- BNIP3L (BCL2 interacting protein 3 like)
- ALAS1 (5'-aminolevulinate synthase 1)
- PCK2 (phosphoenolpyruvate carboxykinase 2, mitochondrial)
- MYC (MYC proto-oncogene, bHLH transcription factor)
- CASP2 (caspase 2)
- SNAP25 (synaptosome associated protein 25)
- CATSPER2 (cation channel sperm associated 2)
- PGM1 (phosphoglucomutase 1)
- UBA7 (ubiquitin like modifier activating enzyme 7)
- CYCS (cytochrome c, somatic)
- MED15 (mediator complex subunit 15)
- COLQ (collagen like tail subunit of asymmetric acetylcholinesterase)
- EIF4EBP1 (eukaryotic translation initiation factor 4E binding protein 1)
- MAP7 (microtubule associated protein 7)
- DHRS7 (dehydrogenase/reductase 7)
- ECI1 (enoyl-CoA delta isomerase 1)
- DYRK3 (dual specificity tyrosine phosphorylation regulated kinase 3)
- GSR (glutathione-disulfide reductase)
- ZNF692 (zinc finger protein 692)
- SARAF (store-operated calcium entry associated regulatory factor)
- FZD7 (frizzled class receptor 7)

Decreased expression (58):
YTHDF1, HERPUD1, SLC35F2, TLR4, PSRC1, ST6GALNAC2, SLC7A5, PLEKHJ1, CCNB1, TCTN1, ADI1, FGFR4, IARS2, PLK1, CDC20, NGRN, CCDC86, CCNB2, UBE2C, RSU1, YKT6, TCEAL4, SPAG4, IMPACT, ZNF586,
PPP2R5E, CLTB, DHX29, HAT1, RNF167, SHB, CDK1, RPS5, RPP38, STAP2, NLRP2B, STMN1, LSM5, DEF8, FDFT1, SCAND1, GTF2A2, UBE3C, TMEM160, S100A3, CCNA2, PKIG, SLC4A1AP, TXNDC9, TOP2A,
COPS7A, CCDC85B, HTRA1, TSSC4, HSPB1, HSPA1A, LOC124907782, ISOC1
